Organism: Mus musculus
Source: Enrichr library RummaGEO DrugPerturbations 2025
Set type: genes differentially expressed after treatment with a drug or compound
Resource: https://rummageo.com/

Up-regulated or higher (198):
Tceal9 Fscn1 Mxi1 Serpine2 Tmod2 Csf1 Cav1 Dmxl2 Polr3g Timp3 Igf1r Flnc Kif23 Vim Olfml3 Gpnmb Atp1b1 Cpd Cd9 Acta2 Dbn1 Ddhd1 Minar1 Rgs1 Cbx5
Nes Map1b Ccl5 Ryk Fabp4 Prr5l Cdh2 Ptprz1 Dpysl3 Gabrb3 Ramp1 Uck2 Npnt Cfl2 Nedd4 Sdc2 Nsdhl Lrp8 Hnrnpdl Gna11 Tfpi Sox11 Six3 Bcl2l11 Prdx5
Ldlr Ckap4 Rictor Cd44 Nufip2 Ctss Mprip Itga6 Itgax Plac9 Bhlhe40 Rtn1 Tmem47 Rxfp1 Igf2r Cnn3 Krt7 Atp6v0d2 Rell1 Rfx4 Azin1 Fgf6 Bdnf Cnn1 Gclm
Cadm3 Arid1a Clec7a Tm4sf1 Taf1d Bex3 Cldn12 Fbln2 Tagln Tceal8 Stard4 Endog Igsf11 Mro Ctsl Ankrd1 Hmgcs1 Parva Idi1 Rab3b Rnf212b Lurap1l Dynll1 Nckap1 Sqle
Ndst1 Unc5c Ufm1 Msmo1 Man2b1 Inhba Ttyh1 Palld Ero1b Wwc2 Amotl1 Ntrk2 Cavin3 Gclc Axl Ivns1abp Tnc Bdh1 Fermt2 Psat1 Thbs1 Ulk4 Lrp1 Elovl6 Hgsnat
Hmgcr Tmed10 Tmem254 Tent5c Mboat2 Slc7a8 Smtn Sox2 Cnn2 Gpm6b Slc7a11 Nid1 Cxcl14 Sparcl1 Mamdc2 Aif1l Aqp4 Ddah1 Cyp51 Nectin3 Tead1 Epdr1 Lpp Camk2n1 Lrrc8c
Dnajb4 F11r Fmr1nb Gpr137b S1pr3 Sik1 Hbegf Serpine1 Actn1 Nfib Zyx Ago2 Prss23 Phlda1 Syt11 Col4a1 Tpm1 Ncam1 Tubb3 Atp13a3 Tgfb2 Plekhb1 Nexn Gja1 Pmepa1
Iqck Hsh2d Esd Insig1 Crim1 Flt1 Sox4 Abhd3 Dkk2 Syn3 Cx3cr1 Sema3a Pcdh9 Tnfrsf1b Plxnc1 Pdlim7 Flrt2 Zbtb18 Bpnt2 Crct1 Cip2a Chst2 Npas3

Down-regulated or lower (181):
Kdm1a, Plek, Sp100, Svep1, Apbb1ip, Vav1, Sdccag8, Mcl1, Tab2, Vav3, Wdfy1, Tlr4, Cysltr1, Sumf1, Bmp2k, Tmcc3, Bbx, Rab11a, Rnf213, Clic4, Parp14, Wwp1, Rassf4, Rin2, Crem, Gpr65,
Mark1, Lifr, Snx2, Rab3il1, Rigi, Prkacb, Fcrl2, Slc9a9, Lrp10, Ormdl3, Cd93, Ifih1, Stc1, Clec12a, Tmem176b, Rnasel, Cxcl13, Cd200r1, Arhgap18, Cp, Ccdc152, Mitd1, IFI27L2, Stat1, Npr3,
Etv1, Dtx3l, Arhgef6, Itsn1, Nnt, Lcn2, Parp10, Mrps34, Bltp2, Herc6, P2rx4, Col1a2, Dab2, Plpp7, Gck, Il1rn, Cux1, Aoah, Rgs5, Cep85, Cacna2d4, Epsti1, Ets2, Kmo, Egr3,
Stap1, Rac2, Tor3a, Cbr4, Gda, Tmco1, Slc25a44, Il4ra, Pf4, Pnp, Dcn, Mrc1, FCGR1A, Itsn2, Cd72, Tcp11l1, Smdt1, Pip4k2a, Tnfaip8, Eps15, Nrcam, Tmem106a, Cfh, Ube3a, Fam111a,
Slc39a8, Cd47, Vma21, Mpnd, Gng2, Tmem176a, Tnfsf15, Ptpn7, B4galt6, Gmfg, Pop5, Cd5l, Serinc3, Resf1, Ehd4, Ccr3, Psme1, Samhd1, Man1a, Chi3l1, Nrp2, Cd38, Pld4, Kif3a, Csf2rb,
Osbpl8, Oas3, Cyth4, Rap1b, Znfx1, Eif2ak2, Mmp13, Ppp4r3b, Phf20, Cfp, Sez6l2, Ddit3, Srgap2, Lipa, Parm1, Sulf1, Enox2, Mtss1, Tax1bp1, Ifit2, Cyp26b1, Eid1, Mmp9, Stx12, Myd88,
Acss1, Parp11, Ly86, Hexim1, Fcho2, Ctsc, Ms4a7, Bmp2, Metrnl, Sh3bgrl, Psd4, LTO1, Lcp1, Ap1b1, Arrb2, Mfsd12, Pid1, Rtp4, Rbpj, Hmcn1, Ppp2ca, Igfbp4, Uvrag, Pik3ap1, Fundc1,
Babam1, Spred1, Cox7b, Ube2l6, Pik3c3

Gene set: GSE146865,GSE146866 1 V 0 SARACATINIB MOUSE
Study: GSE146865, GSE146866
